Gene list: Amikacin
Species: Homo sapiens
Database: Enrichr library LINCS L1000 Chem Pert Consensus Sigs
Set type: genes differentially expressed after treatment with a drug or compound
Resource: https://maayanlab.cloud/sigcom-lincs/#/Download

Up-regulated or higher (246):
A2M, ABCC10, ACACA, ACIN1, ACTC1, ADA, ADAMTS5, AGT, AHNAK2, AIM2, AKR1B10, AKT1, ALDH1A2, ALDH3A1, ALDH3A2, ALOX5AP, AMDHD2, AR, ARHGEF12, ARID1A, ATP2B4, ATP6V0E2, BCHE, BHMT2, BNIP3,
BRIX1, C1QA, C1QB, C1R, C1S, C3, CA12, CAMK1, CCDC86, CCL8, CD14, CD34, CD8A, CDC42EP4, CHI3L1, CHRNA1, CHST2, CITED1, CLDN4, CMTR1, COG5, COL4A5, COLEC12, COPS7A, COXFA4L2,
CP, CPSF4, CRABP2, CREG1, CTSH, CXCL10, CXCL11, CXCL13, DES, DMPK, DROSHA, DUSP14, E2F2, ECI2, EFEMP1, EIF4G1, ELP1, EML3, EMP1, EMP3, EMX2, ENO2, EPHB2, EZH2, FABP5,
FAM3C, FCER1G, FCER2, FIS1, FKBP11, FLOT1, FMOD, FZD2, GBP1, GCLC, GCLM, GJA1, GNA11, GNLY, GPATCH8, GPR88, GRIA2, GSAP, GSTA4, GZMA, GZMB, GZMH, HLA-DQA1, HOPX, HOXA11,
HOXB2, HPGD, HPGDS, IDO1, IFI44L, IFITM3, IGFBP2, IL2RB, ISLR, KANK1, KANK2, KCNMB1, KIF20A, KIF5B, KLHDC10, KRT1, KRT14, KRT16, KRT17, KRT6A, KRT6B, LAIR2, LAMA4, LCP2, LGALS8,
LGR5, LIMA1, LMO4, LRBA, LY6D, LYPD3, MBP, MCM3, MED1, MED24, MEIS2, MEOX2, MEST, MICAL3, MKNK1, MLF2, MLLT11, MMP14, MPPED2, MS4A6A, MSX1, NAA15, NAPA, NAV3, NDRG4,
NES, NKG7, NNT, NT5DC2, NUP205, NUP88, NUPR1, NXN, OLFML2A, P2RY14, P3H2, PAEP, PAGE4, PAXIP1, PDHX, PGAM1, PGC, PGGHG, PI3, PIGB, PLA2G2A, PLCB3, PLXNA2, PMP22, POLE2,
PPIC, PRC1, PRF1, PRMT1, PROCR, PRPF19, PSMD3, PTP4A3, REXO2, RHOA, RHOBTB3, RNASE1, RPRD2, RXRA, S100A2, SELENOP, SERPINB2, SERPINB3, SERPINB4, SERPINF1, SERPING1, SETBP1, SFN, SHOX2, SIGLEC1,
SIX2, SLC1A3, SLC25A11, SMAD1, SMTN, SNCAIP, SOX11, SPARCL1, SPEN, SPON1, SPON2, SPRR1B, SPRY1, SSX1, STAP1, STK26, SUB1, SULT2B1, TCF4, TCTA, TDO2, TGFBI, TGM2, TLK2, TMEM14A,
TMEM158, TMEM267, TNC, TNFSF10, TPSAB1, TPSB2, TRAPPC3, TRIO, TRRAP, TSKU, TSPAN9, TTN, TYR, UBE2S, UBE3C, UBR4, USP18, XCL1, YBX3, ZNF518A, ZNF750

Down-regulated or lower (245):
FZD6, BLNK, BEX4, NPY1R, TFDP1, APOLD1, LEFTY1, NUP93, SKAP2, KCNJ16, SLC12A2, DIAPH2, DYNLT3, PADI2, SLC35E3, NTRK2, MT1X, GCC2, BGN, GNG11, SGCE, EVI2A, MFAP3L, ZNF423, CRISPLD2,
MMD, PLLP, TBC1D15, SLC38A2, ZNF721, FBP1, RNASET2, VCAN, KRT8, SGK1, TPBG, HSPH1, IL1R1, MMP3, CSF3R, PRPF4, ISYNA1, ENPP1, TOB1, PF4, SORL1, BEX1, MAL, TMEM50B, SURF1,
SDC4, KCNJ15, ANXA3, THBS1, CCN2, ATP5MC2, AHCY, DKK1, NANS, UBE2B, NEBL, S100P, GREM1, CSGALNACT1, MT1H, ATRAID, DALRD3, CYP4B1, SPINT2, POLR2K, MT2A, GPX4, BIRC3, BICC1, GPX7,
SLC39A8, TNFRSF11B, SARAF, PFKFB3, LBH, DPYSL2, F2RL1, KIF2C, MARCKS, RPS27L, CPE, CFD, RRAGD, PPP1R16B, IL7R, ADM, NPTX2, LMBRD1, RAB21, SERPINA1, NET1, EPCAM, THBS2, CDH1, DDX42,
NPDC1, PHLDA1, TCF7, PABPC3, HOMER1, NMRK1, ID1, ADD3, FAIM, IL6ST, SLCO3A1, GOLGA8A, G0S2, NT5E, PLIN2, ALDH5A1, PLPBP, THY1, RBM34, DDX21, BMP6, CRABP1, FTH1, ADGRG6, CAB39,
DNAJB4, YPEL5, DECR1, CPNE1, LY75, ADIRF, CYBA, CDV3, PDCD4, CHST15, INSR, TMEM63A, HSPA1A, SH3YL1, SLC2A3, ANXA1, PIP4K2C, ALCAM, STEAP1, TMT1A, CDKN1B, SERINC5, ZBTB18, PAN2, MLF1,
ALDOA, TMEM47, MT1G, RAP1GAP2, PHF20, CRIP2, COLEC11, SLC31A2, LYZ, EIF5A, DKK3, FHL1, FGFR2, ATF3, TMEM243, CDKN1A, CIRBP, ID3, CTSS, RGS4, MAP1LC3B, ATP6V0B, PELI1, EIF2S3, SAT1,
NFU1, C5AR1, XPNPEP1, ACVR1, STX7, RPS6KA2, KLF2, AZIN1, MS4A1, DDIT4, PRPS2, CD52, MBNL1, SULF1, PHKG2, ACTA2, RASSF2, CXCL12, CMPK1, PROM1, FGF13, LTBP1, STC1, PPBP, DACT1,
ERP44, PDP1, CXADR, PCDH9, MRPL18, ELF1, AREG, SPARC, PPP3CA, TSPYL5, GCA, DAXX, ATIC, CEP57, CAST, ICA1, MT1HL1, TFRC, CLC, CRISP3, ARL6IP1, MT1F, NDUFB5, SEMA5A, EIF3G,
SLC1A1, CA2, TBL1XR1, PRRG1, RIPK2, ACAT2, TSC22D3, CPT1A, MKNK2, NGRN, BCAS2, IFI6, MPO, GSTM3, PIK3IP1, TFPI2, IQCK, BHLHE41, PABPC4, CLDN10
